RPL8
Homo sapiens, Harmonizome dataset CM4AI KOLF21J CRISPRi Gene Perturbation Atlas

ribosomal protein L8. Ribosomes, the organelles that catalyze protein synthesis, consist of a small 40S subunit and a large 60S subunit. Together these subunits are composed of 4 RNA species and approximately 80 structurally distinct proteins. This gene encodes a ribosomal protein that is a component of the 60S subunit. The protein belongs to the L2P family of ribosomal proteins. It is located in the cytoplasm. In rat, the protein associates with the 5.8S rRNA, very likely participates in the binding of aminoacyl-tRNA, and is a constituent of the elongation factor 2-binding site at the ribosomal subunit interface. Alternatively spliced transcript variants encoding the same protein exist. As is typical for genes encoding ribosomal proteins, there are multiple processed pseudogenes of this gene dispersed through the genome. [provided by RefSeq, Jul 2008] (NCBI Entrez Gene Database, 6132)

Set type: gene perturbation
Association: gene-gene perturbation associations by differential expression of gene A following perturbation of gene B
Measurement: gene expression by RNA-seq

Increased expression (265):
NKX2-6, SPOCK2, SLC6A1, SLC5A9, TREM2, RP1L1, GIP, CTRL, SCN2A, SEMA6D, IGFL4, EPS8L3, FGL2, NAPSA, NYAP2, MYBPHL, FOXD1, GABRB2, RTCB, PVRIG, ZNF98, COL19A1, SRL, SIX2, HIBCH,
COL20A1, LURAP1L, LILRA6, MUC6, UGT1A8, PCDHB9, HCRTR2, SERF1A, SLC9C2, SLC26A3, GCKR, ZNF555, RLN3, OR6A2, ACVRL1, TMEM82, STX3, NPIPA8, ALPK2, GPR21, CIITA, SERPINE1, DDN, MRPL53, DRICH1,
UMOD, CCDC62, DUSP15, FOXR1, ARHGAP30, HNRNPA1L2, TLX2, GABRA6, GNRHR, LOC124905976, PWWP3B, H3C1, STYXL2, GOLGA6L7, HAO2, OTOF, GBP3, YPEL4, PROP1, PNLIPRP1, DUSP9, C9orf43, MYOCOS, DNAAF8, H2BC3,
FAM90A11, TMSB15C, MAP3K4-AS1, REELD1, SAMTOR, CFAP97D2, CFAP73, GLYATL1B, MAJIN, PPDPFL, H1-8, DUSP29, PDF, SLC2A7, GIPR, SCN7A, C1QL4, CFAP45, MIP, LEF1, ZNF777, TACSTD2, MEOX1, CLIP4, FAM43B,
CLDN5, CLDN9, C6orf118, INSRR, SLC12A3, HSPA8, TSPAN3, SPATA22, TAF1L, GATA6, SLC22A1, LTA, WDR93, ASIC3, RBM44, CCR9, NELFCD, PCDHB12, MUC21, DBX1, MPV17L2, RSPH10B2, F11, WFDC8, ADAM7,
CGB7, DRD2, IL1A, ANKRD20A1, GTF2A1L, CWH43, MESP1, TCEA3, ZNF8, DNAJC28, PRSS55, IL12A, ONECUT3, GABRD, REV3L, APOB, PCDHGB6, TFAP2E, NACA2, LRRC43, AKR1B15, TRPC7, CFAP61, TF, ERVV-2,
GPR142, SPATA16, MEIS2, CNR2, CLEC18B, CXorf58, FKBP1C, SFTA2, EOMES, SMPD3, C22orf39, TSPAN19, IGIP, ZGLP1, GDPD4, GSTA4, KLHDC8A, PRTN3, TYMP, ADGRD1, NCR3, CISH, CDH26, DCXR, RAPGEF3,
ITGAL, TRAF6, LGALS4, EIF3CL, ADRA1A, TSHZ1, ANXA8, C5orf46, KCNK15, MYL7, PRR22, IL17C, CFAP54, NWD1, TCF4, CD22, CLCF1, CHTF8, ALDH8A1, AGBL1, GRAPL, ATOH1, CRYGS, B3GNT8, B3GNT3,
MMP28, PRR15L, ANKRD33, JPH2, LST1, ACOT12, CHRM4, TRPM1, SNTN, SLC34A2, DGAT2, CATSPERT, TNFAIP3, CSNK1G2, CD9, RASSF5, MEA1, EP400, PLPPR5, CHRNB3, FZD9, INTS3, JCAD, BCL6, BRD10,
DOCK10, EEF1E1, PCDHGC3, COL16A1, NAP1L5, NPY, GOLGA4, STN1, PCSK7, UBE2I, KHDC1, DPH2, KLHL4, PLPPR3, ZNF300, TGFBR2, IRS4, SET, NHLH2, IPO11, NME2, OSBPL1A, PRR11, GET3, MYCBP2,
CD320, APOBEC2, CENPU, ANKRD36, GPD1L, SACK1F, GK, RAE1, GRIK1, SLC35E3, MAST3, CASZ1, TRIM23, FBXO2, THADA

Decreased expression (154):
TECTA, FCGBP, CCDC68, P4HA3, ZNF816, AKT2, UNC13B, SERPINE3, TTC39C, PSD3, RPTOR, NCMAP, EGFL8, DDR2, MID2, PLA2G15, PDIA5, EPHB6, SURF1, ZBTB32, FABP12, CCNE2, TPMT, RPUSD1, ZSCAN22,
BAAT, GPLD1, RXFP1, ALG1L2, TACR1, BCDIN3D, CDKL4, MRC2, TRMT1L, FMO1, GPR34, PANK4, ARVCF, SAPCD1, PRPSAP1, MYORG, GLI4, SPDYE16, APOOL, RAP1GDS1, ECT2L, FRAS1, RNASE4, OAS3, MAP1LC3A,
IRF2, SERTAD1, LCA5, TMEM231, PRRT1, CLTRN, ZNF837, WDR43, GET4, RPL8, F10, IGFBP3, TMEM109, KEL, TRMT2A, CCDC88B, CACFD1, ZNF624, HPX, TM4SF18, SCD5, CFAP69, FGR, STAT5A, CCDC184,
SEZ6L, OSCAR, CREG2, HTR1E, NRBP2, CYP7B1, AFP, PPP1R3C, A1CF, COL12A1, CFAP221, THEM6, CLEC2L, IRX3, RCC2, OSMR, KCTD14, JRKL, RAB39B, SLC2A14, TASOR2, RERE, MTREX, RCN3, NKX1-2,
SLC19A3, LONRF1, TMEM200A, ADO, ZNF32, PGD, GEMIN5, TRPC1, ZNF414, CCNB1IP1, ZNHIT6, RHOXF1, TOB1, LRRN3, SLC10A1, NME5, H4C13, IRAK1, ZNF524, NRTN, COL28A1, SBK2, TUBA8, PELI2, PER3,
RDH11, PRR5L, RAB43, ACE, ID4, RNF180, PHACTR1, SYNPR, SRSF3, PRMT2, LIX1L, RYR2, ANKRD40, CELF4, RNF103, NKD1, NBEAL1, HRH2, RNF166, CD59, KBTBD3, AGBL2, HMSD, TRIM45, TKFC,
POLR2D, ZFPM1, KLF9, ZNF142
